Chlorpromazine-18 mg/kg in Water-Rat-Liver-3d
Rattus norvegicus, Enrichr library DrugMatrix

Set type: genes differentially expressed in rat or human cells and tissues after a compound
Resource: https://ntp.niehs.nih.gov/drugmatrix/

Up-regulated or higher (314):
Abat, Abcc2, Abcf2, Abhd2, Abhd8, Acadm, Acly, Acox1, Acsl4, Acy1, Acyp1, Adra1b, Adss2, Adtrp, Agxt2, Ahcy, Aifm1, Ak2, Alad, Alb, Aldh6a1, Ammecr1l, Anapc2, Apcs, Apoe,
Arg1, Arl6ip5, Asic3, Aspg, Atp1b1, Atp5f1a, Atp5mc2, Atp5mc3, Atp6ap2, Atp6v0b, Babam2, Bag3, Banf1, Bcap31, Bckdhb, Bkgd, Bri3, C13h1orf115, C1qa, C1qbp, C4bpb, C9, Ca3, Calm2, Cdh17,
Cdo1, Cdv3l1, Chchd3, Chmp5, Cisd1, Clp1, Cltc, Cmpk1, Cnot9, Copa, Cops4, Cops9, Cox7b, Cpb2, Cpq, Cpt1a, Crem, Cth, Cul3, Cxcl11, Cyp2c11, Cyp2c6, Dcxr, Ddc, Dgat2,
Dhtkd1, Uox, Dpys, Echdc2, Eef1b2, Egfr, Emc2, Ephx2, Esd, Etfb, Ethe1, Fads1, Fads2, Fahd2a, Fam120a, Fam98a, Fasn, Fbp1, Fcf1, Fetub, Fez2, Fh, Fmo5, Ftcd, Fth1,
G6pc1, G6pd, Gamt, Gars1, Gbe1, Gc, Gdpd1, Gldc, Glod5, Gls2, Glul, Gne, Gnmt, Gpat4, Grhpr, Grwd1, Gsta2, Gstt3, Hadh, Helz2, Hexa, HIAT1, Hibadh, HIST1H4B, Hnrnpm,
Hrg, Hrk, Hsd17b6, HSD3B, Hspa5, Hspa8, Icam1, Icam2, Inmt, Isca2, Itih3, Itih4, Itpa, Ivd, Jade1, Kdelr1, Kdm5b, Klc4, Pnp, Ldha, Lman1, LOC690257, Lrp1, Ltbp4, Lypla1,
Lypla2, Macrod1, Maob, Map2k5, Mat1a, Mccc1, Mcee, Me1, Mgat3, Mgat4b, Mgst1, Mpc1, Mpnd, Mpst, Mrfap1, Mrpl16, Mrpl41, Mrps25, Mrps5, Mtarc1, Mtarc2, Mtch2, Mtmr7, Myd88, Ndufa3,
Ndufa5, Ndufb11, Ndufb5, Nherf1, Nipsnap1, Nit1, Nlgn2, Npc2, Nr1h3, Nr1i2, Nrep, Nus1, Optn, Omd, Orm1, Osbpl9, P4hb, Pacc1, Pah, Papss2, Park7, Pbld1, Pcbp1, Pccb, Pdia3, Pfkfb1,
Pgam1, Pgap6, Phb2, Pklr, Plg, Plpbp, Popdc2, Ppa1, Ppif, Prph, Psma2, Psmc1, Psmd4, Psmd9, Psme4, Pts, Pttg1ip, Pxmp2, Pyroxd2, R3hdm2, Rai14, Rarres2, Rbbp7, Rbp1, Rcbtb2,
Rcl1, Rdh7, Recql, Retreg1, RGD1564906, RGD1565889, Rida, Rmnd5a, Rnase4, Rnaset2, Rnps1, Rpl23, Rpl39, Rps3a, Rraga, Rrp7a, Samm50, Scp2, Sdc2, Sdhb, Sdhd, Sds, Sec22b, Selenbp1, Selenop,
Serp1, Serpina11, Serpind1, Serping1, Sf3b2, Shmt2, Slc17a5, Slc22a18, Slc25a25, Slc25a3, Slc25a30, Slc2a2, Slc2a5, Slc34a2, Slc37a4, Slc38a3, Slco2b1, Smim14, Snx3, Sod1, Spp2, Stac3, Stard7, Stat3, Sult1a1,
Swi5, Tacr1, Tcp1, Tgoln2, Thnsl2, Tln2, Tmem134, Tmem14c, Tmem176a, Tmem183a, Tmem256, Tmt1a, Tomm22, Tprg1l, Tpt1, Trappc13, Trnt1, Tst, Tubb4b, Tyrobp, Ugdh, Ugp2, Upb1, Uqcrh, Urah,
Uso1, Usp18, Usp2, Usp5, Vdac2, Vmp1, Vtn, Wdr13, Wdr83os, Xpo1, Xpo7, Ywhah, Zfand6

Down-regulated or lower (286):
Prdx4, Guk1, Apoa5, Cavin3, Ppdpf, Ebp, Slc22a1, Rpl10, Rpl12, Dnase1l3, Pecr, Rps19, Dnajc3, Mrpl32, Cldn3, Mif, Dio1, Slc27a2, Atp5pb, Atp5f1d, Cope, Hacd2, Slc6a13, Pmpca, Gstm1, Gsta3,
Ccdc126, Rps17, Cxxc5, UGT1A6, Rps6, Rab29, C4bpa, Serpina10, Acadl, Vegfa, Rpsa, Comt, Fkbp11, Nqo1, Dab2ip, Gemin6, Sdcbp, Mag, Crym, Bmp1, Wbp2, Msmo1, Zfyve21, C1h11orf58, Pck1,
Acsl5, Gclc, Pdia5, Ube2b, Haao, Bola1, Sparc, Slc10a1, Amfr, Cyp1a2, Cyp3a18, Csad, Fabp1, Sult1e1, Prelid1, Tsku, Tmed10, Ugt2b15, Hp, Sigmar1, Il1rap, Glyatl2, Scarb1, Pdcd6ip, Plbd2,
Khk, Sult2a1, Clu, Ces1c, Cyp2f4, Insig2, Furin, Slc66a2, Mbl1, Rack1, Acad8, Apoa2, Sec11a, LOC100125365, Azgp1, Rrbp1, Arf5, Pgrmc1, Pi4ka, Akr1d1, Idi1, Id3, Amacr, Cdc50a, Ythdf3,
Adra2b, Slc19a2, Psma4, Adi1, Fmo1, Abcb6, Cdh1, Stmn1, Commd5, Cpn1, Dpyd, Urod, Vps51, Akr1c14, Atp5mc1, Adh1c, Lcat, Use1, Aox1, Trappc2l, Sc5d, Sec11c, Akr7a3, Igfbp3, Selenof,
Hsd17b10, Ei24, Kat2b, Depp1, Acads, Sar1b, Rpl10a, Ldhal1, Pemt, Uqcc2, Avpr1a, Pdia4, Slc38a2, Prodh2, Gfm1, Lamtor2, Crot, Gnpnat1, Mvk, Iah1, Hacl1, Eci3, Rpl32, Mrps35, Rps20,
Hpn, Dus1l, Ndufb8, RGD1565157, Sephs2, Proc, C1qc, Rnf139, C2, Nfe2l2, Marchf6, LOC685548, Parp16, LOC120101643, Hsd17b2, Rps15, Cyp2c22, Acaa1b, Lamp2, Sirt5, Abcb11, Psme1, Ang, Serpina3m, Acsl3,
Abcc6, Puf60, Tmem223, Cib1, Txnip, Sert1, Cyp4f6, Mgmt, Rab11a, Acsl1, Mrpl9, Hprt1, Apoc1, Nudt4, Mdh2, Npm1, Hsd17b12, Eif5, Copz1, Cycs, Cstb, Nptxr, Sub1, Tent2, Akr1a1,
Retsat, Fabp7, Gclm, Eif2s2, Cd74, Snrpb, Gda, Pfdn5, Os9, Vps25, Znrf1, Rbks, Gdf15, Mrpl15, Hadhb, F5, Cyb5a, Apoa1, Faap24, Prdx1, Hnrnpk, Decr1, Zfp36l1, Tmed7, Rps11,
Akap4, Ppp1r3c, Dnajc15, Osgin1, RGD1561181, Asgr2, Mvd, Asgr1, Vkorc1, Cyp2e1, Mst1, Slc40a1, Nt5e, Tpsb2, Acaa2, Snrnp25, Selenow, Carhsp1, Ehhadh, Pnrc2, Ebpl, Wfdc2, Vdac3, Cela1, Cfi,
Psma6, Rpl6, As3mt, Alcam, Hao2, Sumo3, Fbxo9, Cd14, Aadat, Nubp1, Canx, Nme2, Pitpnb, S100a16, Churc1, Col18a1, Psma1, Nipsnap3a, Irf2bpl, Smad5, Rps10, Pnrc1, Cp, Ibsp, Nudt7,
Acp2, Cxcl12, Ephx1, Nr1h4, Hmga2, Srd5a1, Emc3, Tmem205, Pon1, Bsg
